BRD-K69918256
Homo sapiens, Harmonizome dataset LINCS L1000 CMAP Chemical Perturbation Consensus Signatures

Set type: small molecule perturbation
Association: gene-small molecule associations by differential expression of gene following small molecule perturbation
Measurement: gene expression by L1000 assay

Increased expression (355):
CIAO3, KCNJ1, FRS3, ESM1, CNPY3, ONECUT1, SHB, PRR14, ZNF395, DDX39A, FSD1, CACNB4, HOXB9, CNGB3, CLCNKB, TRO, ADRB1, SLC26A4, MARK4, TSN, DAPK2, DSCAM, NKX6-1, PYCR1, BMP6,
GBX2, TUB, PMM2, AGL, TMCO1, HOXC8, ALDH3A2, LOC730101, HES2, CCNK, CSF3R, EMC1, IL1RAPL2, CLDN14, NRGN, GNMT, DNAJC11, KITLG, SMARCA1, RAG1, TM7SF3, PCYT2, BFSP1, CACNA1S, LRRN2,
BIN2, TBC1D8B, MPP1, THRA, GHRH, NME1, CDIP1, ARHGEF28, EPHX2, SLC66A1, ERAL1, DTX2, PLOD2, SOCS2, CHST15, CLPB, TESPA1, CACNA2D2, CDH16, GNA12, TRMT1, KANK3, STAG3, TLX1, SLC34A1,
OAZ3, AKAP6, PPM1F, AMBN, PRKAA2, CYSLTR2, RAC3, RAPGEF3, NOX1, CHRNA2, CAVIN2, ZAP70, ARF3, PPFIBP1, NOTCH4, PTPRB, SUSD5, PHAF1, ALG12, PGGHG, GPR17, LYL1, ZDHHC14, VEGFA, TFAP2B,
SLC22A2, KRR1, ORAI3, GRPR, SEC14L1P1, HCFC1R1, GJA8, GP2, KIR2DL1, PXN, TBL2, ITGB6, AQP6, MAGEH1, AARS1, KL, NR1I3, GALR1, PIN4, SIX3, YBX2, SEC14L2, GCGR, ZNF155, TUFM,
MEA1, CR2, DCSTAMP, ASPSCR1, MELTF, OSM, NCAPD2, ACAT2, NECAP2, F12, DEXI, TOR1A, LINC01565, PROX1, PGF, UGGT1, HTR5A, EIPR1, DYSF, TP53TG5, NEDD4L, AMOT, USH1C, GABRA3, AP1B1,
LLGL1, SGF29, ART1, SPAG8, F7, PCGF2, GLRA2, PFDN6, HOXD10, CARD14, CCL16, BMX, KLHL36, PRAMEF11, ERCC1, FAM110B, CPN1, HTR7P1, CLEC1A, KAT8, SPTLC3, NPPA, C1orf105, DDX25, FGR,
TEX28, KLHL1, UNC13B, SNRNP25, YJU2B, RAG2, NVL, FAM131B, USP27X, EPCIP, TAAR5, SRPRB, ELP3, JCAD, CHRNA3, KCNQ1DN, POMT1, TARBP2, POLE, PTPN6, BCL11A, PRKG2, CPNE7, CNN3, H1-2,
RFNG, STX10, ATP5MC1, GABRB2, RASSF8, SYN3, CTCF, DIRAS3, ANGPT2, CDX2, MKRN2, MYH4, SCN2A, HIPK2, TCP10L3, REPIN1, CBFB, PA2G4, SLC28A3, COPZ1, RAD23A, TIAL1, ST3GAL6, ANAPC15, GPR4,
BFAR, PNPLA4, GNPAT, ENTREP2, ABCB11, IPO9, CHMP7, HSD17B4, GRIA3, OR51E2, SPRYD7, SYT17, BTBD7, CD2BP2, DLEU1, DLX4, NOX4, SEC13, CTNNBL1, HSDL2, PLPPR1, PSMC1, C3AR1, APAF1, MED4,
SF3B2, ATP8B2, ABCA4, RAI14, TIMM44, CD177, IRF2BP1, KCNJ8, S1PR4, MED12, E4F1, GPSM3, HAND1, MRPL17, MOCS1, NPPB, TNFSF18, EMILIN2, HOXB8, UBA7, SETD3, FBXL2, C11orf16, ABCA3, RARB,
GMPR2, TBX6, PRDM9, TEX13A, PGAP6, UTP18, TAF1C, DHFR, NAA80, NECAB2, CDH13, POU3F4, GOT2, MRPL2, DCTN1, DXO, UXS1, FLT3LG, DDC, ANTKMT, KCNMA1, PRRG1, LRRC61, PROP1, KLF12,
TBL3, PPARA, KLK15, BIRC7, IFT38, ZNF85, CHRNA4, DRG1, BCKDK, ABCB7, MYH13, ITPR2, ARHGAP6, EIF2D, KSR1, OR10H1, EPB41L5, PTPRCAP, LTB, UBTD1, AHCY, HIRIP3, RHBG, UBXN4, XRCC3,
GLP1R, STXBP1, SCN3B, VAMP3, GSR, SH3TC1, XPO6, NME8, MTARC1, NABP2, P3H2, CCNB1IP1, MFN2, ATP13A1, ADORA2B, TBXAS1, GOLGA2P5, POLH, CDS2, ANKRD53, PADI4, HSPA2, SIM2, CRYBA2, STAG3L4,
MNX1, FGF5, ACTN1, PPP1R1A, TCP10L

Decreased expression (262):
TFAP2C, ARAP2, C1S, C1R, MAPK9, PITPNA, TSC22D2, TPBG, ZNF217, PTGER4, INAVA, MFGE8, ARID4B, GAREM1, FBLN1, TNFRSF21, GDPD2, TMPRSS15, GPM6B, ISLR, KCNMB1, CCSER2, DIO2, MINDY2, CDH12,
CCL8, TLK2, MGLL, PARD6B, PSCA, HPGD, SKIL, FGF1, RHOF, GPNMB, ABHD18, FAM13B, TIAM2, MYO1E, POLG2, PDE4C, CDKN1C, ARGLU1, GBP2, CXCL12, TMEM50A, JAK2, KRT84, DIXDC1, ELF5,
SFT2D2, TXNL4B, ROPN1B, NIPBL, ZBTB24, UBE2J1, MPDZ, TTYH1, MDFIC, CRYBG3, CNR1, TOGARAM1, PTPN2, PIM2, ARPC5L, ZNF165, KHDC4, PLAGL1, TRIM33, RPL11, UNC45A, ANKRD40, UPK1A, TSPYL4, SMG1,
GAS1, ITGA7, PIK3C2A, KLK6, NAAA, AKAP7, HEPH, KLHDC2, MEOX1, ACKR1, SLC30A1, DUSP2, MMP2, ZNF75D, LMOD1, SEC14L5, RUNX3, ADCY3, DSE, UBE3B, EPS15, TAF1A, VCPKMT, PDGFA, XPNPEP2,
FLVCR2, SOX10, RASA4, TUBD1, SPOCK2, SYNM, OLAH, ZNF232, HIP1, LAMA2, RASA2, UPK1B, ZBTB10, TAGLN, CADPS, IVL, RUSC1, VEGFD, KYNU, PNMA1, P2RY10, ZNF667, AIM2, ADAM12, ZZEF1,
PPM1D, PSPC1, P2RY14, GSTM5, FNBP4, SETBP1, LMTK1, FAM193A, COL1A1, INPP4A, ZNF770, ANKMY1, GPRASP1, CACNB2, ABCA2, PLAG1, H3-3B, NDUFAF7, APOB, ARL14, CROCCP3, PIP4K2A, CEP152, SOBP, TNIP3,
WHRN, ZNF419, ADAM28, IRF4, CHGB, SLIT2, TMEM63A, CH25H, TPH1, SMPD3, CFLAR, DNAJC6, FRYL, FUT9, CDC42SE1, P2RY6, IRF2, THAP9-AS1, DCLK1, CHP2, ZNF211, MN1, HECA, LUM, HERC3,
QTRT2, FEZ1, HOPX, OSMR, PRKACB, REV3L, ATAD2B, LOC283683, FBLN5, SEMA6A, CADM3, IREB2, VSIG10, HRH3, COL4A6, EEF1D, CLEC2D, BATF, AGO2, COL15A1, ADGRG2, NCALD, ADCY7, RTN1, ARFGEF1,
REV1, SLC10A2, CYB5R2, GPR171, C5orf22, CAPN6, LGALS3BP, EPHX3, MT1F, TTC21B, MFAP4, PNISR, MCUR1, ZNF264, MEX3C, IL12A, EPPK1, PMP22, IL21R, PLXNB3, RACK1, FCGR1A, GSTK1, LIM2, NPAS2,
SGPL1, DCN, TAC1, TMF1, USP12P1, PCDHA6, MED13, LALBA, CLIP1, CTSE, NIPSNAP3B, MAGI1, SI, TAX1BP3, CBLB, TTPAL, HLA-DRB1, COQ2, IL12RB2, OR7E14P, SLC66A3, ZKSCAN1, ZFC3H1, CYP2C18, FNBP1,
TRPS1, SDC3, SMCHD1, CYP2C9, YIF1B, PI4K2A, SLC10A3, STRADA, FGF9, MRPL36, RORB, OLFML3
